Lapatinib ditosylate_HepG2/C3A
Homo sapiens, Harmonizome dataset Tahoe Therapeutics Tahoe 100M Perturbation Atlas

Lapatinib ditosylate perturbation in HepG2/C3A cell line (Tahoe Therapeutics)

Set type: drug perturbation
Association: gene-drug perturbation associations by differential expression of gene following drug perturbation
Measurement: gene expression by RNA-seq

Increased expression (100):
- SERPINA1 (serpin family A member 1)
- IGF2 (insulin like growth factor 2)
- SVIL (supervillin)
- SERPINE1 (serpin family E member 1)
- HIVEP2 (HIVEP zinc finger 2)
- SAMD4A (sterile alpha motif domain containing 4A)
- C3 (complement C3)
- MBNL2 (muscleblind like splicing regulator 2)
- FN1 (fibronectin 1)
- IGFBP1 (insulin like growth factor binding protein 1)
- APOB (apolipoprotein B)
- PABPC1 (poly(A) binding protein cytoplasmic 1)
- CRY1 (cryptochrome circadian regulator 1)
- PLCB1 (phospholipase C beta 1)
- MBNL1 (muscleblind like splicing regulator 1)
- FAT1 (FAT atypical cadherin 1)
- NEDD9 (neural precursor cell expressed, developmentally down-regulated 9)
- NDRG1 (N-myc downstream regulated 1)
- SYNE1 (spectrin repeat containing nuclear envelope protein 1)
- CRIM1 (cysteine rich transmembrane BMP regulator 1)
- SPTBN1 (spectrin beta, non-erythrocytic 1)
- SERPINA3 (serpin family A member 3)
- MACF1 (microtubule actin crosslinking factor 1)
- TNS1 (tensin 1)
- FOXP1 (forkhead box P1)
- FAM107B (family with sequence similarity 107 member B)
- HMGA1 (high mobility group AT-hook 1)
- EEF1A1 (eukaryotic translation elongation factor 1 alpha 1)
- FHIP1A (FHF complex subunit HOOK interacting protein 1A)
- PDLIM5 (PDZ and LIM domain 5)
- DSTN (destrin, actin depolymerizing factor)
- MYH9 (myosin heavy chain 9)
- GRB10 (growth factor receptor bound protein 10)
- DTNA (dystrobrevin alpha)
- PCBP2 (poly(rC) binding protein 2)
- POTEF (POTE ankyrin domain family member F)
- SLC41A2 (solute carrier family 41 member 2)
- GCLC (glutamate-cysteine ligase catalytic subunit)
- KYNU (kynureninase)
- TXNRD1 (thioredoxin reductase 1)
- SOD2 (superoxide dismutase 2)
- HNRNPA1 (heterogeneous nuclear ribonucleoprotein A1)
- FTH1 (ferritin heavy chain 1)
- CEMIP2 (cell migration inducing hyaluronidase 2)
- ERN1 (endoplasmic reticulum to nucleus signaling 1)
- CFB (complement factor B)
- ACSL5 (acyl-CoA synthetase long chain family member 5)
- LCOR (ligand dependent nuclear receptor corepressor)
- USP47 (ubiquitin specific peptidase 47)
- CCN2 (cellular communication network factor 2)
- ESYT2 (extended synaptotagmin 2)
- P4HB (prolyl 4-hydroxylase subunit beta)
- NR3C1 (nuclear receptor subfamily 3 group C member 1)
- DOCK4 (dedicator of cytokinesis 4)
- PPARD (peroxisome proliferator activated receptor delta)
- AGAP1 (ArfGAP with GTPase domain, ankyrin repeat and PH domain 1)
- GRID1 (glutamate ionotropic receptor delta type subunit 1)
- FOSB (FosB proto-oncogene, AP-1 transcription factor subunit)
- PLOD2 (procollagen-lysine,2-oxoglutarate 5-dioxygenase 2)
- EEF2 (eukaryotic translation elongation factor 2)
- ARRDC3 (arrestin domain containing 3)
- ERO1A (endoplasmic reticulum oxidoreductase 1 alpha)
- MYADM (myeloid associated differentiation marker)
- CHST15 (carbohydrate sulfotransferase 15)
- LDHA (lactate dehydrogenase A)
- NUP58 (nucleoporin 58)
- RPL3 (ribosomal protein L3)
- MLLT10 (MLLT10 histone lysine methyltransferase DOT1L cofactor)
- LAMC1 (laminin subunit gamma 1)
- AKAP9 (A-kinase anchoring protein 9)
- PER2 (period circadian regulator 2)
- DDIT4 (DNA damage inducible transcript 4)
- PAWR (pro-apoptotic WT1 regulator)
- LRRTM4 (leucine rich repeat transmembrane neuronal 4)
- CD55 (CD55 molecule (Cromer blood group))
- EZR (ezrin)
- FHL2 (four and a half LIM domains 2)
- RPS7 (ribosomal protein S7)
- AKAP13 (A-kinase anchoring protein 13)
- IGF2BP2 (insulin like growth factor 2 mRNA binding protein 2)
- RALGAPA2 (Ral GTPase activating protein catalytic subunit alpha 2)
- VEGFA (vascular endothelial growth factor A)
- RFX3 (regulatory factor X3)
- USP6NL (USP6 N-terminal like)
- MYO1B (myosin IB)
- KDM2A (lysine demethylase 2A)
- LRCH1 (leucine rich repeats and calponin homology domain containing 1)
- IQSEC1 (IQ motif and Sec7 domain ArfGEF 1)
- FAM13A (family with sequence similarity 13 member A)
- TLE4 (TLE family member 4, transcriptional corepressor)
- UBN2 (ubinuclein 2)
- KIAA1217 (KIAA1217)
- TCIM (transcriptional and immune response regulator)
- GSE1 (Gse1 coiled-coil protein)
- KDM4C (lysine demethylase 4C)
- RASA2 (RAS p21 protein activator 2)
- PUM1 (pumilio RNA binding family member 1)
- AFDN (afadin, adherens junction formation factor)
- PRELID2 (PRELI domain containing 2)
- KALRN (kalirin RhoGEF kinase)

Decreased expression (100):
AKAP12, TPT1, GPC3, EHBP1, SLC38A2, RPS24, FBF1, SCD, CP, NPAS2, HSP90B1, RERE, ACSL4, GNAS, RPL11, GPC6, TRIM26, ITGB1, ACSL3, RPL37A, RPLP1, APOA2, AHSG, RPL26, ATP1B1,
RPS12, DLC1, RPS6, RPL35A, TM4SF1, HSPA5, PTCHD4, VCL, ASPH, ERRFI1, PEG3, GMDS, TFPI, RPLP0, RBM39, NPR2, PHF3, EML4, STAT1, IER3, RPS27A, RRBP1, MAGI2, TMEM123, RIGI,
ZMYND8, RPS3, FTL, RPLP2, HSPD1, RPS19, SDC4, EIF3A, HSP90AA1, PLIN2, PDGFB, DCBLD2, RBM25, MDM2, AMBP, EIF4G3, MT2A, RPS21, RPL9, RPS8, NKD1, RPL34, DHRS3, ARL6IP1, DDX5,
ZBTB20, RNF213, EGR1, RACK1, FRMD5, FMNL2, RPL37, RPL12, UBE2D2, MKLN1, RPS23, ARHGAP5, INTS6, PTPRM, TAF1D, VPS54, ARL5A, MAN1A1, SNTB1, ZFHX3, RPS16, CANX, RPL14, RPL38, IRF2BP2
